# Allele 5Q15 Lowers Ell2 GSE111210 1

Organism: Homo sapiens
Source: Enrichr library RNAseq Automatic GEO Signatures Human
Set type: genes differentially expressed between conditions of a GEO RNA-seq study

Up-regulated or higher (250):
ABHD17B ABHD17C AC017081.1 AC017081.3 AC068533.7 AC093616.4 AC105052.1 AC129778.2 AC241377.1 ACO1 ACOX1 ACVR1C AGFG1 AGTPBP1 AHCYL1 AKAP6 AL109923.1 ALDH3A2 AP003419.11 APPL1 ARL11 ARL4C ARMC8 ARRDC4 ASAP1
ATF7IP2 ATP5MC3 ATP5MK ATP6V1A ATP6V1E2 B3GAT2 B3GNT7 BAG1 BHLHE41 BMI1 CA2 CADPS2 CBLN1 CCDC110 CCDC121 CD82 CENPS-CORT CFAP107 CFTR CHMP4B CHUK CHURC1-FNTB CIAPIN1 CKMT1B CMAS
CMTM4 COX5A CSNK2A2 CSRP1 CTA-246H3.11 CTD-3199J23.6 CTNNA2 CUTC DCLRE1A DENND5A DFFA DNAJB5 DOCK9 DOK5 DPP8 DSN1 DSTN DSTNP2 EAF2 EHHADH EIF5A2 ELF3 FAM135A FAM168B GATA3
GK GNA13 GOLGA6L10 GOT1 GPR160 GRAP GRHL1 GTF2I GTF2IP4 GYG1 GZF1 HABP4 HENMT1 HIBADH HIGD1A HLF HNRNPA1P10 HOOK3 HSBP1L1 HSD17B4 HYDIN IDH3A IGFBP7 IRAK4 ISY1-RAB43
KANK1 KCNE3 KCNJ5 KCTD20 KIF5B KLHL5 KRR1 LCA5L LCN15 LL22NC03-80A10.6 LMO3 LUZP1 MAGI1 MAPK9 MDH1 MEIS1 MINDY3 MITF MKKS MPC2 MRPS31P5 MTM1 MTMR4 MYCBP MYL12B
NEIL2 NPIPA5 NT5DC3 NTAQ1 NXN OCEL1 ODAD2 OSBPL3 OSBPL6 OSTF1 PAFAH2 PAX9 PBX3 PDE7A PDHA1 PDIA3P1 PDLIM5 PKNOX1 PLEK PLEKHH2 POGK POMP PPA2 PPP2R5A PPP3CB
PRDM10 PRKAG2 PRKAR2B PSMA7 PSMC1P5 PWWP2A RAB11FIP2 RAB11FIP5 RAB28 RAB28P5 RAB3IP RABGEF1 RAP2A RAVER2 REV1 RHOXF1P1 RNF11 RP11-1035H13.3 RP11-113D6.10 RP11-497H16.7 RP11-529K1.3 RP11-717K11.2 RP11-724O16.1 RP11-73M18.2 RP11-80H18.3
RP13-1032I1.10 RP4-756H11.5 RP5-1022E24.6 RPL17-C18orf32 RPL23AP7 RRAGC SAMD9 SATB2 SCOC SCYL2 SFMBT1 SLC16A6P1 SLC25A15 SLC2A14 SLCO3A1 SMCO2 SMNDC1 SOCS2 SOCS5 SPAG8 SPATA7 SPCS2P4 SPIN1 ST6GALNAC2 STK39
STOX2 STX3 SVBP TARS3 TASOR TATDN2 TCP11L1 TDRD3 TGFB3 TIGD2 TLL1 TOMM40L TP53BP2 TP53RK TRAPPC8 TSHZ1 TTL TTLL7 TTPAL UBA5 UBASH3B UBE2E3 UBE3A UBN1 UGP2
UQCRC2 URGCP-MRPS24 USP31 USP38 USP48 VCP VDAC1P8 VDAC2 VEZF1 WDR47 WT1 XPO4 YY1 ZC2HC1B ZHX3 ZNF217 ZNF25 ZNF473 ZNF483 ZNF518B ZNF639 ZNF658B ZNF664 ZNF770 ZSCAN32

Down-regulated or lower (250):
AAMDC, ABC13-47488600E17.1, ABCA6, ABHD16B, AC004985.12, AC006987.4, AC009060.2, AC024592.12, AC241585.1, ACKR2, ACOXL, ADAM23, ADCY5, ADPRHL1, AGBL2, AGGF1P2, AGRN, AL590235.1, ANKRD24, AP4S1, APOL6, ASB4, ASTN2, ATP10B, ATP9B,
B2M, BOLA1, BP-21201H5.1, C16orf86, C1orf56, C20orf144, C22orf46P, C5AR1, CA14, CALB1, CALHM2, CASP16P, CCDC169, CCL5, CD86, CDKN2A, CDRT4, CH17-431G21.1, CKMT2, CLEC18B, CLU, COL14A1, COL28A1, CORIN, CORT,
COTL1, CRB1, CSKMT, CSMD1, CTB-134H23.3, CTD-2206N4.4, CXCR6, CYP20A1, DAGLA, DCP1B, DDX60, DGKG, DNAH11, DRAP1, DUX4L37, EFCAB6, EIF3FP1, EMID1, EPDR1, EPHB4, ERBB4, FAAH2, FAIM, FAM161B, FAM186B,
FAM228B, FAM231D, FAM9B, FBXL22, FEZF1, FFAR2, FLT3LG, FN1, FUT1, GABRB3, GHR, GNG13, GRK3, GTF2IP13, H4C11, HERC5, HLA-A, HLA-B, HLA-DRB3, HNRNPA1P16, HS3ST1, HTN1, IER5L, IFI6, IFIT5,
IFITM1, IGF1, IGFBP2, IL33R, INHBC, INHBE, IRF1, ISG15, ISL2, ITGB7, ITIH5, ITM2C, KB-1980E6.2, KCNS1, KLHL33, KRT17P7, LA16C-306E5.2, LDHAL6CP, LECT2, LILRA2, LOXL4, LPAR2, MAPK8IP2, MCIDAS, MCRIP2P1,
MTCO2P3, MYO18A, MYOM2, NCKAP1L, NECTIN2, NFAM1, NIPAL1, NKAIN2, NLGN2, NONOP2, NRARP, NRG2, NUTM2B, OAS2, P2RX2, PAQR7, PCDH18, PCK2, PCYOX1L, PDCL3P4, PGM5P2, PLA2G2D, PLAAT4, PLAUR, PLD1,
PLIN4, PLLP, POTEG, PPEF2, PPP2R2B, PRDM11, PRR4, PTCH1, RDH5, RGS3, RGS9, ROCK1P1, RORA, RP11-108M9.5, RP11-12A20.4, RP11-12A20.6, RP11-153M3.1, RP11-226E21.4, RP11-241F15.3, RP11-288H12.3, RP11-308D16.2, RP11-330H6.5, RP11-382A20.3, RP11-496I2.5, RP11-536C10.3,
RP11-598P20.5, RP11-745O10.4, RP11-749H20.3, RP11-903H12.5, RP11-927P21.12, RP13-685P2.7, RPL41P2, RPS2P45, RPS3AP54, RSAD2, RSPH9, RTN4RL2, SACK1H, SCN3B, SCPEP1, SCX, SEMA3A, SERPINE2, SFTPB, SGMS2, SLC12A8, SLC19A3, SLC22A20P, SLC24A4, SLC25A5P1,
SLC2A3P1, SLC4A1, SLC51A, SLC6A9, SLC71A3P, SLC7A6OS, SLC9A4, SLCO1A2, SMG1P4, SMPD3, SOHLH2, SPA17, SPIB, STON1, STPG3, STPG4, STX11, SUMF2, SUSD2, SYTL4, TBC1D1, TBC1D2, TCF7, TCN2, TEKT4,
TENM3, TEX21P, TLR7, TMEM25, TNFRSF10B, TNFSF10, TNR, TNS2, TRIM61, TVP23C, UQCRHL, XX-CR54.1, ZBTB32, ZFHX3, ZFP36L2, ZFPM1, ZNF177, ZNF350, ZNF530, ZNF569, ZNF626, ZNF736, ZNF814, ZNF815P, ZNF846

Study: GSE111210
